Set: CPC006 MCF7 6H-mw-ras12-10.0
Species: Homo sapiens
Database: Enrichr library LINCS L1000 Chem Pert
Set type: genes differentially expressed after treatment with a drug or compound
Resource: https://clue.io/

Up-regulated or higher (78):
GBP2 CYLD MBNL2 ACTG1 CREB1 APBB2 CD47 CRBN AMZ2 MAGOHB BNC2 ESR1 CLN3 CDHR1 PAX4 ALDOB BAG4 LOC389906 DCAF10 RNF34 ASRGL1 ANP32E ATP6V1E1 ABAT MELK
BSPRY CCKAR FN1 IGHM ERG ACTL7A APEH PTK2B HSPH1 C2CD5 FBXL12 GNRHR MISP FER SLC27A3 DTL METTL4 DICER1 ERLIN1 WDR26 PLCE1 ZNF586 CYP2W1 CIB2 ERGIC3
C11ORF48 CCL25 AMT SH3BP5 CBLL1 ABCA1 AASS UBQLN2 GABRB3 ART3 CPED1 TMEM258 USP14 SMNDC1 AGRN NR0B2 UTP25 SYNGR3 INVS NREP HSP90B1 LOXL1 RITA1 HNF4G ADH5
TRIM13 CPD CASKIN2

Down-regulated or lower (35):
ADAMTS7, ARHGAP33, ARID3B, ASIC2, BCL6, BZW1, CALU, CCDC33, CCDC40, CCDC81, CCND3, CPSF7, DDB2, DLGAP1, DNAJB1, DPT, DSN1, EGFR, HBB, HBS1L, LDAH, MARS1, MTCL1, NPEPL1, PLCB3,
PPID, PPIL2, PTPN13, REEP4, RPA1, RREB1, YRDC, ZNF451, ZNF821, ZNF83
